Set: PUS7
Organism: Homo sapiens
Source: Harmonizome dataset CM4AI KOLF21J CRISPRi Gene Perturbation Atlas
Set type: gene perturbation
Association: gene-gene perturbation associations by differential expression of gene A following perturbation of gene B
Measurement: gene expression by RNA-seq
pseudouridylate synthase 7 (putative).  (NCBI Entrez Gene Database, 54517)

Increased expression (240):
HOXC13, PNLIPRP3, GMNC, BFSP2, SLC37A2, TRPC5OS, ALX4, TSHZ2, CCER2, HLA-DPA1, PFDN5, OR6A2, MID1, GIMAP4, TCAF2, TNNC2, ABHD14A, SLC3A2, LRRC10B, KCNE4, FAM229B, SOHLH1, GSTT2, PFKFB1, DEFB108B,
FXYD1, ABRA, DBH, NPC1L1, IRX5, HAX1, PSAT1, SCIN, FGF9, CLDN14, NMUR2, HIC1, SLC22A6, TDO2, TENM2, AVPR1B, OTOF, VEGFA, ICAM4, PBOV1, C1QTNF9, LSM14B, LRRC72, ANGPT4, WDR93,
KLHL35, CFHR4, GPR75, SIX1, TMPRSS11F, RS1, IZUMO1, CCDC91, RASAL3, NPFF, CCR6, VSX2, CLDN22, RPS19, LIPJ, IZUMO4, C19orf73, ENPP6, TM4SF1, IFIT1B, CDNF, HORMAD1, OSGIN1, CYP2C9, PAX3,
NPSR1, TBC1D3B, RPL24, UBE2QL1, CNTN6, KDELR1, CCNB1IP1, SERPINA10, PPBP, TUBA4B, BTK, MUC6, TTC21A, C1QTNF8, CFAP97D1, BSPH1, SYCE3, AGAP1, SERTM2, ACOT11, SLC6A20, H3-7, PGR, SEL1L2, ITGA10,
COL6A5, PLET1, CLEC4G, DNAAF6, EMP1, KRI1, CCDC184, CUZD1, LTA4H, CLEC20A, GCGR, NXF2B, OR56B2, C10orf105, ZBTB7C, SLC18A1, SPMIP1, DDIT4, UPK1B, ACKR5, PHOX2A, PCDH20, CIMAP1D, LY6G6D, SMIM45,
CFAP97D2, NMBR, INSL3, LOC122526780, SERPINB5, PLA2G2A, KCNA7, SLC4A1, SLC32A1, PSTPIP1, A1CF, NIBAN1, SYTL5, BIN2, GRAPL, RTN4RL1, CACNA2D4, CD8A, AQP1, LHB, ADPRS, MROH2A, NLRP3, MINDY3, MISP3,
GPRC5D, KCNK16, UPF3A, ANXA8, AMDHD1, OR14A16, HHIPL2, MR1, TCEA1, DYDC1, CLDN34, TP53BP1, BTNL2, CPLANE2, GARIN1A, PRM1, KRTAP5-11, EBF2, VPS50, DDX5, PSORS1C1, AOC3, CCN6, CD177, GK3,
CFAP119, TBPL2, STAB1, NOS1AP, SLC61A1, SLC7A11, TTC38, METTL21A, ZSWIM8, POLRMT, USP3, ART3, BCAP29, DDX25, NDUFB3, NRL, ELP4, LIN9, TMEM179, RPS27A, DUSP22, ZNF749, NID1, IQGAP2, MRPL52,
RPL22, SKIC8, BSDC1, RPL5, KRT18, CPD, OCEL1, PNCK, ANO8, TFPT, BIRC6, CD300A, DCAF17, RACK1, RPL7A, OSTC, DNAJC8, KCTD16, KIAA1191, RPS6, RPL18, HSPBAP1, LARGE1, WDFY2, PPFIA1,
PSMB1, SKA1, CLN3, RBM12B, DIPK1A, ICE2, PEBP1, B3GAT3, TNNT1, MTHFD2, EHMT2, ELMO1, OVOL2, PPARGC1A, IKZF1

Decreased expression (115):
- CSNK1D (casein kinase 1 delta)
- SLC1A1 (solute carrier family 1 member 1)
- NBPF14 (NBPF member 14)
- TMEM265 (transmembrane protein 265)
- ZNF688 (zinc finger protein 688)
- BEST1 (bestrophin 1)
- RAB39A (RAB39A, member RAS oncogene family)
- PIWIL4 (piwi like RNA-mediated gene silencing 4)
- RASL12 (RAS like family 12)
- PHOSPHO2-KLHL23 (PHOSPHO2-KLHL23 readthrough)
- ATP6V0E1 (ATPase H+ transporting V0 subunit e1)
- GPRASP1 (G protein-coupled receptor associated sorting protein 1)
- KAT2B (lysine acetyltransferase 2B)
- PPP1R9B (protein phosphatase 1 regulatory subunit 9B)
- DAAM2 (dishevelled associated activator of morphogenesis 2)
- ZDHHC23 (zDHHC palmitoyltransferase 23)
- LINC02762 (long independently transcribed non-coding RNA 2762)
- NANOGP8 (Nanog homeobox retrogene P8)
- CEND1 (cell cycle exit and neuronal differentiation 1)
- COL27A1 (collagen type XXVII alpha 1 chain)
- SCN1B (sodium voltage-gated channel beta subunit 1)
- TMEM168 (transmembrane protein 168)
- NAXE (NAD(P)HX epimerase)
- CFAP44 (cilia and flagella associated protein 44)
- PPP1R14A (protein phosphatase 1 regulatory inhibitor subunit 14A)
- FHIP1B (FHF complex subunit HOOK interacting protein 1B)
- INPP5A (inositol polyphosphate-5-phosphatase A)
- CETN2 (centrin 2)
- FBXL6 (F-box and leucine rich repeat protein 6)
- PEX11B (peroxisomal biogenesis factor 11 beta)
- NES (nestin)
- UAP1L1 (UDP-N-acetylglucosamine pyrophosphorylase 1 like 1)
- GALNT11 (polypeptide N-acetylgalactosaminyltransferase 11)
- ZNF619 (zinc finger protein 619)
- H4C4 (H4 clustered histone 4)
- PEX11A (peroxisomal biogenesis factor 11 alpha)
- EGFL8 (EGF like domain multiple 8)
- RAI14 (retinoic acid induced 14)
- FTSJ3 (FtsJ RNA 2'-O-methyltransferase 3)
- SOX10 (SRY-box transcription factor 10)
- PRSS3 (serine protease 3)
- DEUP1 (deuterosome assembly protein 1)
- COL24A1 (collagen type XXIV alpha 1 chain)
- PAPSS1 (3'-phosphoadenosine 5'-phosphosulfate synthase 1)
- MPC2 (mitochondrial pyruvate carrier 2)
- CA7 (carbonic anhydrase 7)
- H4C11 (H4 clustered histone 11)
- KCNJ4 (potassium inwardly rectifying channel subfamily J member 4)
- GDNF (glial cell derived neurotrophic factor)
- RSPH6A (radial spoke head 6 homolog A)
- TRIL (TLR4 interactor with leucine rich repeats)
- TNFAIP3 (TNF alpha induced protein 3)
- CDH6 (cadherin 6)
- MYH3 (myosin heavy chain 3)
- SLC22A1 (solute carrier family 22 member 1)
- H3C1 (H3 clustered histone 1)
- CYP2C8 (cytochrome P450 family 2 subfamily C member 8)
- PABPC1L2A (poly(A) binding protein cytoplasmic 1 like 2A)
- IL1R1 (interleukin 1 receptor type 1)
- TMEM121B (transmembrane protein 121B)
- AGT (angiotensinogen)
- SAXO5 (stabilizer of axonemal microtubules 5)
- NR1I3 (nuclear receptor subfamily 1 group I member 3)
- SOX3 (SRY-box transcription factor 3)
- MYO3A (myosin IIIA)
- ERVW-1 (endogenous retrovirus group W member 1, envelope)
- OXTR (oxytocin receptor)
- HUS1B (HUS1 checkpoint clamp component B)
- DNAH1 (dynein axonemal heavy chain 1)
- TMEM213 (transmembrane protein 213)
- GATAD1 (GATA zinc finger domain containing 1)
- FBP1 (fructose-bisphosphatase 1)
- KANK4 (KN motif and ankyrin repeat domains 4)
- SLX1A (structure-specific endonuclease subunit SLX1A)
- GRK7 (G protein-coupled receptor kinase 7)
- HEATR5A (HEAT repeat containing 5A)
- APOH (apolipoprotein H)
- HSD17B1 (hydroxysteroid 17-beta dehydrogenase 1)
- VENTX (VENT homeobox)
- SNPH (syntaphilin)
- SFRP5 (secreted frizzled related protein 5)
- B3GALT5 (beta-1,3-galactosyltransferase 5)
- FHOD3 (formin homology 2 domain containing 3)
- SLC22A31 (solute carrier family 22 member 31)
- EBI3 (Epstein-Barr virus induced 3)
- TMPRSS4 (transmembrane serine protease 4)
- ITIH4 (inter-alpha-trypsin inhibitor heavy chain 4)
- SOD3 (superoxide dismutase 3)
- STRN (striatin)
- HSF5 (heat shock transcription factor 5)
- NHERF1 (NHERF family PDZ scaffold protein 1)
- DNAJC3 (DnaJ heat shock protein family (Hsp40) member C3)
- MRPS28 (mitochondrial ribosomal protein S28)
- HDLBP (high density lipoprotein binding protein)
- PYCR2 (pyrroline-5-carboxylate reductase 2)
- PUS7 (pseudouridine synthase 7)
- DCAF6 (DDB1 and CUL4 associated factor 6)
- RXRB (retinoid X receptor beta)
- GCNT4 (glucosaminyl (N-acetyl) transferase 4)
- LRRC37B (leucine rich repeat containing 37B)
- SEMA7A (semaphorin 7A (JohnMiltonHagen blood group))
- GLIS2 (GLIS family zinc finger 2)
- DHCR24 (24-dehydrocholesterol reductase)
- MYCBP2 (MYC binding protein 2)
- CDK2AP2 (cyclin dependent kinase 2 associated protein 2)
- SGK1 (serum/glucocorticoid regulated kinase 1)
- MYO15A (myosin XVA)
- B3GNT5 (UDP-GlcNAc:betaGal beta-1,3-N-acetylglucosaminyltransferase 5)
- CPPED1 (calcineurin like phosphoesterase domain containing 1)
- SETMAR (SET and mariner transposase domain methyltransferase)
- DAAM1 (dishevelled associated activator of morphogenesis 1)
- TRMT10C (tRNA methyltransferase 10C, mitochondrial RNase P subunit)
- NIPSNAP1 (nipsnap homolog 1)
- TNFAIP2 (TNF alpha induced protein 2)
- ZFP2 (ZFP2 zinc finger protein)
